Organism: Homo sapiens
Source: Enrichr library RummaGEO DrugPerturbations 2025
Set type: genes differentially expressed after treatment with a drug or compound
Resource: https://rummageo.com/

Up-regulated or higher (455):
NXPE2, MDM4, NUFIP1, TARP, FCAMR, CLK4, OR2C1, TSSC4, EFNB1, CACNG4, AARD, CEBPG, RD3, NUP42, MYT1, RAB40AL, AGAP4, ZNF10, CCDC127, NGRN, CD163L1, ZBTB49, BRF2, ZMAT3, RBAK-RBAKDN,
PHLDA3, ENC1, LLPH, ASCL4, MRM2, HTR5A, SSU72, TNFRSF10B, ANKRD13C, CCDC182, ZNF26, MED17, WDR37, GPRASP1, MUL1, ZNF155, KLF5, ZNF507, RFX7, RLIM, SYDE2, NFE2L2, PTGDR, CCDC89, GPX7,
UTP23, CHST2, NSG1, SLC6A18, BLOC1S4, ANKRD30A, BPIFB1, ZNF668, QTRT2, ART3, SYBU, THAP6, ZFP69, EPC1, YTHDF3, SPDYA, IL23R, TSSK6, NXPE1, SMAD7, PPP1R15B, ZNF777, MAPK1IP1L, GASK1B, MYC,
RPRD1B, PKHD1, NHLH2, ETV3, CCNT1, TGM4, ZCCHC3, UQCRFS1, KCTD10, PARD6B, MILR1, THEMIS, CCNT2, FANCF, ALKAL2, GDF6, DCAF4L1, NME1-NME2, SMG8, GSKIP, KCNK13, CHMP1B, POMZP3, AEN, SLC30A8,
ADAM20, RMND5A, RNPS1, ATG101, LRRC14, TRIB1, NHLRC1, SLC25A21, ZIC5, BSX, FBXO42, STX16, SESN1, PDE4B, C9orf152, IGDCC3, ZNF550, DSCAM, CD80, ASZ1, RPL17-C18orf32, FILIP1L, ACTL7A, RPL35, ZNF485,
NR2F2, NAT8, ZFPM1, RBMXL2, RAP2B, CDKL2, ANKRD46, OTP, TCF24, CCDC38, MAGEB10, RANBP6, CIITA, LATS2, ALKBH1, POFUT2, RBPJL, PPP3R2, NSMCE3, GNGT1, ERH, RIC3, OSER1, KLHL28, PNN,
AKAP17A, NFE2, OR8G5, SF3B6, IL36R, FSD2, UGT1A7, LCT, SPMIP10, SCN9A, SOX8, SLC33A1, MRPL10, NR4A2, ZFX, MRRF, BARHL2, FOXD4L3, PPM1D, SHOC1, CHST3, ZNF853, ZNF317, ARF1, GRK7,
EXO5, ARL9, CRTAC1, DKK4, ZCCHC18, BTG2, GTF2E1, ZNF707, PKD1L3, SETDB2, RAB21, MIURF, LRIT3, OR4P4, PLCXD2, PMAIP1, YOD1, ZBTB6, RCHY1, CCDC60, KANSL2, BBC3, C6orf120, LRRC37B, KCNB1,
RPLP1, LCE1E, ZNF35, KLRG2, VCPKMT, CRK, LCE1C, ZNF791, EXOC8, ZBTB5, ZNF394, TASOR2, OR10Z1, FOXN2, PPP1R3B, FRS2, TMPRSS9, OR10J1, ZNF2, LMTK1, SHLD3, NR4A3, CHAMP1, ISCU, OR2AE1,
HTN3, SIX6, SESN2, COMMD3-BMI1, GABRD, GPATCH8, RRH, ZNF451, RBM14-RBM4, VNN1, ZNF778, ZNF75A, RIPK4, URGCP, WDR38, ZFP37, ZNF830, C11orf52, ZNF200, SAMSN1, ZNF263, CSRNP1, PLCL2, MOSPD1, ZNF430,
CCNL2, MOCS3, KRT28, PURB, FOXO1, ZNF460, INTS12, CYP27C1, FGFBP3, IKBIP, MAFK, DCUN1D5, ZAR1, YRDC, NAF1, SPMAP1, S100Z, HOXA3, SPINK4, DNASE2B, QRICH1, TIGAR, ADNP, MED26, LILRB5,
THAP1, DOK5, ZDBF2, ARGLU1, ABT1, FBXW7, WDR45B, SUSD6, APCDD1L, SLC16A6, RUNX2, CCDC13, PIGM, CBLL1, FEM1B, EAF1, CDPF1, DIPK1A, MPC1L, STK35, CDC42, PPP2CA, CDKN2AIP, BMPR1B, RNF113A,
CREBZF, HSFX2, OTOR, ZNF721, ZNF7, QPRT, ZBTB21, SRFBP1, TNFRSF10D, ZNF543, GAS2L2, SLC60A2, SNIP1, TIMM23B, CD200R1, A1CF, SLC22A25, GCC1, TPGS1, SLC6A2, LRATD2, FEM1C, PPP4R3A, SLC35A2, PEX12,
HLA-DQA1, SURF6, SPSB4, MCMDC2, ARL14EP, PIGW, SLC4A1, MIOX, CHST7, DNHD1, TNN, MN1, GTF3C4, SMIM41, TWNK, KICS2, UBOX5, MSANTD4, ADRA2A, C11orf96, ATP6V0C, KTI12, CPHXL2, CDO1, ARMCX2,
ZNF841, TMEM185B, RPUSD2, USPL1, IP6K1, OR4D9, TMPRSS12, POU1F1, RBM33, TAF3, TUNAR, SLC30A1, ZC2HC1B, RAB1A, TMED7-TICAM2, PLA2G12B, ATCAY, AAR2, GPATCH2, TAF7, OR2M3, ARK2N, PRRT3, ARHGEF38, SLC12A1,
ST6GALNAC2, GLIS1, ARMC3, MARCKS, CNBP, GSX1, ZNF705A, KLF9, SLC16A12, DCD, MGARP, SLC26A3, FGFR1OP2, PDE4D, IRS1, ZKSCAN5, LCN6, LDHC, H2BW2, DUSP14, SPRY1, KLB, GHSR, RBM4, CLXN,
ZBTB43, BAAT, SLC71A1, MEIOC, WNT9B, TRMT112, PPP3CA, EIF4G3, ZNF540, YTHDF2, SF3B5, IQUB, NPRL3, AKIRIN2, RFTN2, IFNA5, UBE2R2, VTA1, B3GNT6, C17orf107, C1QTNF4, ZNF202, IER3, KIF4B, POU4F1,
UIMC1, GEMIN4, ZNF16, ZNF431, PLPP6, NCBP2AS2, NRG4, CD300LD, PCDHGB4, ZBTB11, FGL1, S100A7A, PHAX, RAB39B, SMN2, CARD18, DR1, SNRPB2, CNTF, BAG1, POU3F1, SERPINB12, ADO, SOCS4, SPATA2,
TMEM128, GPR156, KRTAP10-5, ZNF644, AVIL

Down-regulated or lower (1782):
AAMP AARS1 AARS2 AARSD1 ABCB6 ABCC10 ABCD3 ABCF1 ABCF2 ABCF2-H2BK1 ABCF3 ABCG2 ABHD11 ABHD15 ABHD18 ABI2 ABTB1 ACAP2 ACBD4 ACBD5 ACBD6 ACLY ACOD1 ACOT11 ACOT9
ACOX1 ACSL1 ACSL4 ACSS1 ACSS2 ACTL6A ACTN1 ACTR10 ACTR1A ACTR1B ACTR6 ACTR8 ADA ADAR ADAT1 ADCK2 ADCY6 ADD1 ADGRE5 ADGRG1 ADH5 ADSL ADSS2 AFDN AFF1
AFG2A AFG3L2 AFMID AGFG2 AGL AGO1 AGPS AHCTF1 AHCYL1 AHCYL2 AIFM1 AIFM2 AKAP11 AKIRIN1 AKT1 AKTIP ALAS1 ALDH18A1 ALG10B ALG12 ALKBH6 ANAPC16 ANAPC4 ANAPC5 ANGEL1
ANK3 ANKFY1 ANKHD1 ANKMY2 ANKRD13A ANKRD13D ANKRD16 ANKRD27 ANKRD28 ANKRD52 ANKS1A ANLN ANO6 ANXA7 AP1M1 AP3B1 AP3D1 AP4M1 APBA3 APEX2 APOL2 APPL2 ARAP1 ARAP2 ARFGAP2
ARFGAP3 ARFGEF3 ARFRP1 ARHGAP10 ARHGAP17 ARHGAP18 ARHGAP19 ARHGAP21 ARHGAP27 ARHGEF1 ARHGEF11 ARHGEF16 ARHGEF19 ARHGEF2 ARHGEF26 ARHGEF39 ARHGEF7 ARMC6 ARMC9 ARPC1A ARPC5 ARTN ARVCF ASAP1 ASCC2
ASH2L ASPM ASXL2 ATAD2 ATG10 ATG2A ATG7 ATG9A ATN1 ATP11B ATP11C ATP13A3 ATP1B1 ATP2A2 ATP2B1 ATP2B4 ATP5F1C ATP6V0A2 ATP6V1B2 ATP7B ATXN10 ATXN2 ATXN7L3 AUH AURKA
AURKB AZIN2 B3GNT7 B4GALT4 BAHCC1 BAIAP2 BAZ1A BAZ1B BBS2 BBS7 BBX BCL2L12 BCL2L2 BCS1L BIN1 BIRC6 BIVM BLMH BOK BOLA2B BORCS8 BPNT1 BRCA1 BRD7 BRD9
BRME1 BRMS1L BRPF3 BRWD1 BSDC1 BTN3A2 BTRC BUB1 BUB1B C11orf98 C14orf119 C19orf81 C1orf210 C22orf23 C22orf39 C2CD2L C2CD5 C2orf15 C2orf68 C2orf72 C5orf52 CABIN1 CACNB3 CADPS2 CALD1
CALM1 CAMKK2 CAMSAP3 CAP1 CAPN7 CAPRIN1 CAPZA1 CARD10 CARD16 CARMIL1 CASC3 CASK CAVIN3 CBL CBR1 CBR3 CBX2 CC2D1A CC2D1B CCAR2 CCDC15 CCDC167 CCDC61 CCDC88C CCDC93
CCHCR1 CCM2 CCNA2 CCNB1 CCNC CCNDBP1 CCNE2 CCNF CCNI CCNJL CCS CCT6A CCZ1B CD2BP2 CDAN1 CDC20 CDC23 CDC25B CDC25C CDC42BPB CDC45 CDC5L CDC6 CDC7 CDC73
CDCA3 CDCA5 CDCA7L CDCA8 CDK16 CDK2 CDK4 CDK5RAP2 CDK9 CDKL1 CDKN3 CDPF1 CENPA CENPC CENPE CENPI CENPK CENPT CEP104 CEP128 CEP131 CEP164 CEP192 CEP250 CEP350
CEP55 CEP78 CEP97 CFAP298 CGN CHAF1A CHAF1B CHD1 CHD4 CHD8 CHEK1 CHEK2 CHMP4B CHMP6 CHMP7 CHRAC1 CHUK CIAPIN1 CIP2A CKAP5 CKS2 CLASP1 CLASP2 CLCN2 CLCN5
CLCN7 CLDN23 CLIC1 CLIP1 CLSPN CLTC CMC1 CMPK2 CMTR1 CNDP2 CNOT1 CNOT12 CNPPD1 CNTROB COA3 COG1 COG4 COG5 COG6 COG7 COPB1 COPB2 COPG1 COQ10A COQ9
CORO1C CORO2A CORO7-PAM16 CPNE8 CPSF2 CPSF3 CPT1A CREB3L2 CREB3L4 CRLF3 CRNKL1 CROT CRTC1 CRYBG1 CSE1L CSRP2 CSTF2 CSTPP1 CTAGE8 CTC1 CTDSP1 CTNNB1 CTNNBL1 CTNS CTPS1
CTPS2 CTR9 CUL1 CUL2 CUL4A CUL7 CUTC CWF19L2 CXXC1 CYB5R4 CYBC1 CYREN CYTH1 CYTH2 CZIB DAB2IP DALRD3 DAND5 DAPK1 DAPK3 DAXX DBF4B DCAF15 DCAF8 DCTN4
DDX1 DDX19A DDX27 DDX46 DDX52 DDX56 DEK DENND2D DENND3 DENND4A DENND4B DENND6A DENR DEPDC5 DESI2 DFFA DGCR8 DGKA DGKD DHDDS DHRS13 DHX16 DHX35 DHX37 DHX40
DIAPH2 DIAPH3 DIMT1 DIP2B DIP2C DIS3L DLG1 DLG5 DLGAP4 DLGAP5 DLST DMAP1 DMXL2 DNA2 DNAJA4 DNAJB11 DNAJB12 DNAJC13 DNAJC14 DNAJC17 DNAJC19 DNAJC5 DNAJC6 DNAJC7 DNAJC9
DNM1L DNMT3A DNPEP DOCK5 DOCK7 DOCK9 DOK7 DOLPP1 DONSON DOP1B DPEP2 DPF1 DPF2 DRG2 DROSHA DSN1 DST DTD1 DTNBP1 DTX2 DUS2 DUSP3 DVL2 DVL3 DYNC1H1
DYNC1I2 DYNLL1 DYNLT1 E2F8 EARS2 ECPAS ECT2 EDC4 EEA1 EEF2KMT EEIG2 EFNA3 EFNA4 EFR3A EFTUD2 EGLN2 EHD2 EHMT1 EIF1B EIF2AK2 EIF2AK4 EIF2B1 EIF2B5 EIF3B EIF4A3
EIF4G1 EIF4G2 EIF5B ELAC2 ELMO2 ELOVL1 ELP6 EML4 ENDOG EPB41 EPB41L1 EPB41L2 EPB41L5 EPHA1 EPHB3 EPRS1 EPS15 EPS8 ERAL1 ERBB2 ERBB3 ERBIN ERC1 ERC2 ERCC2
ERCC3 ERI3 ESPL1 ESRP1 ESRP2 ESRRA ESYT2 ETV4 ETV5 EVPL EXOC2 EXOC6 EXOC7 EXOSC1 EXOSC10 EYA3 EZH2 F11R FAF1 FAM114A1 FAM117A FAM135A FAM234B FAM76A FAM81A
FANCD2 FANCE FANCG FANCI FAR1 FAR2 FARSA FBH1 FBLIM1 FBXL20 FBXO11 FBXO16 FBXO21 FBXO6 FCHO2 FCHSD1 FECH FGD1 FGFR2 FHDC1 FHIP2B FHOD1 FIRRM FKBP15 FLYWCH1
FMNL2 FMR1 FN3K FNBP1 FOXP3 FOXRED1 FUT8 FZR1 GAD1 GALE GALK1 GALNT11 GALNT15 GALNT3 GALT GAPVD1 GARIN5A GATAD1 GATD1 GBA2 GCN1 GDA GDPD1 GFM1 GFPT1
GGA2 GGA3 GIGYF2 GINS4 GIT1 GIT2 GK GK5 GLMN GLRX3 GLT8D1 GLUL GLYR1 GMIP GMPPA GMPS GNB1 GNL1 GNL3L GNPAT GOLGA1 GOLGA2 GOLGA3 GOLGA4 GOLT1A
GON4L GPAM GPATCH11 GPATCH4 GPD2 GPKOW GPN1 GPSM1 GPSM2 GRAMD4 GRHL1 GRHL2 GRIPAP1 GRK2 GRK6 GRSF1 GSDMD GSK3A GSR GSTO1 GTF2F1 GTF2H2 GTF2H4 GTF2I GTF2IRD1
GTF3C1 GTF3C2 GTF3C5 GTPBP2 GTSE1 GYS1 H2AZ1 HACL2 HAGH HARS1 HAUS7 HAUS8 HAX1 HCFC2 HDAC7 HDDC3 HDGFL2 HDHD3 HEATR1 HEATR3 HEATR5A HEATR5B HECTD1 HECTD3 HELLS
HELZ2 HEMK1 HEMK2 HERC1 HERC3 HGS HID1 HIF1AN HIP1 HIRA HMBS HMGB2 HMGCL HMGXB3 HNRNPK HNRNPU HNRNPUL2 HOOK1 HOOK2 HOOK3 HOXA13 HP1BP3 HPS3 HPS4 HR
HROB HSF1 HSF2 HSPA8 HSPE1 HSPH1 HTATSF1 HTRA2 HUWE1 IAH1 IDE IDH1 IDH3A IFT22 IFT54 IGF2BP2 IGSF9 IKBKB IKZF4 IL10RA IL10RB IL22RA1 ILK IMPDH1 INCENP
INPP4A INPP5B INPP5F INPP5K INTS10 INTS11 INTS13 INTS3 INTS4 INTS8 INTS9 IPO7 IPO8 IPO9 IQCC IQGAP1 IQGAP3 IQSEC1 IREB2 IRF2 IRF3 IRF5 IRF7 ISCA2 ITCH
ITGA5 ITGA6 ITPA ITPKA ITPR1 JAK1 KANK2 KAT2A KAT5 KATNB1 KCNE3 KCNK6 KDELR2 KDM1A KDM1B KDM3A KDM3B KDM4A KDM4B KHK KHNYN KHSRP KIAA1549 KIDINS220 KIF11
KIF13A KIF14 KIF15 KIF18B KIF1B KIF20A KIF20B KIF21A KIF23 KIF24 KIF26A KIF2A KIF2C KIF4A KIF5B KIF7 KIFC1 KIFC3 KLC3 KLHDC3 KLHL2 KLHL22 KMT2B KMT2D KNL1
KNSTRN KNTC1 KPNA2 KPNA4 KPNA6 KPNB1 KRI1 KRIT1 KTN1 L2HGDH L3MBTL2 LAMTOR1 LANCL1 LAS1L LASP1 LDB2 LDHD LEMD2 LEO1 LFNG LGALS12 LIMCH1 LIN37 LIN52 LIN54
LIPE LIPT2 LMBR1L LNPK LONP2 LOXL3 LPIN2 LPIN3 LRCH3 LRCH4 LRIG1 LRIG3 LRRC40 LRRC41 LRRC57 LRRC75A LRRFIP2 LTBR LYPD6 LYPLA2 LYSMD4 M6PR MACF1 MADD MAGI1
MALT1 MAP2K5 MAP3K10 MAP3K11 MAP3K6 MAP4K3 MAP4K4 MAP4K5 MAP7 MAP7D1 MAP7D3 MAPK13 MAPK7 MARCHF6 MARCHF9 MARK4 MAST3 MASTL MAT2A MAVS MBD4 MBTPS1 MCM10 MCM3 MCM3AP
MCM4 MCM5 MCM6 MCM7 MCMBP MCOLN1 MCRS1 MDFI MDP1 MEAK7 MED12 MED14 MED29 MELK MEN1 MEPCE MESP1 MESP2 METAP1 MFAP1 MFN1 MFN2 MGAT4A MIA3 MIB1
MICA MICAL2 MICALL1 MIEF2 MIEN1 MIF4GD MIGA2 MIIP MINK1 MIPEP MKLN1 MKNK2 MKS1 MLPH MMAB MMACHC MMS19 MNAT1 MOB3A MOB3C MOCOS MOGS MON1B MORC3 MOV10
MPC1 MPP2 MPP3 MRE11 MRPL24 MRPL37 MRPL38 MRPL40 MRPL43 MRPL46 MRPL52 MRPL58 MRPL9 MRPS11 MRPS16 MRPS18C MRPS7 MRPS9 MSH2 MSH3 MSH6 MSI2 MSRB1 MSTO1 MTCH2
MTCL2 MTFMT MTFR1L MTIF2 MTM1 MTMR1 MTOR MTR MTREX MTX1 MVK MYB MYBBP1A MYBL2 MYCBP2 MYD88 MYO10 MYO18A MYO19 MYO1B MYO1E MYO5A MYO5B MYO6 MYO9B
MYRF NAA15 NAA35 NAA40 NADK2 NAE1 NAGK NANOS2 NAP1L4 NASP NAT10 NAT8 NAV2 NBAS NCAPD2 NCAPD3 NCAPG NCAPH NCAPH2 NCBP1 NCBP3 NCDN NCKAP1 NCKAP5L NCKIPSD
NCOR1 NDC80 NDST2 NDUFS1 NECTIN2 NEDD1 NEK2 NEK3 NEK4 NELFE NEMF NF1 NFKB1 NFKB2 NFKBIE NFRKB NFXL1 NGLY1 NISCH NLRX1 NMI NMRAL1 NMT1 NOC3L NOL11
NOL4L NOL7 NOP14 NOSIP NOTCH2 NPC1 NPEPPS NQO2 NR1H2 NR2C2AP NRBP1 NRDC NRTN NSF NSMAF NSMCE4A NT5DC1 NUBP2 NUDT18 NUDT22 NUDT5 NUF2 NUMA1 NUMBL NUP107
NUP133 NUP188 NUP205 NUP214 NUP43 NUP85 NUP88 NUP93 NUP98 NUSAP1 NYNRIN OCEL1 OCRL ODF2 OGDH OGFOD2 OGG1 OIP5 OSBP OSBPL6 OSBPL9 OSGEP OSTF1 OXSR1 PAF1
PAGR1 PAICS PAIP1 PALD1 PALLD PANK4 PAOX PARD3 PARN PARP4 PARP9 PATJ PATL1 PBRM1 PBX2 PCDHB16 PCIF1 PCM1 PCNT PCYT2 PDCD11 PDCD4 PDE4DIP PDE6D PDHB
PDK2 PDLIM2 PDS5A PDS5B PDXDC1 PEX19 PEX3 PEX5 PGCKA1 PGF PGM2 PGM3 PHACTR2 PHETA2 PHF10 PHF19 PHF23 PHF8 PHIP PHKA1 PHKG2 PHLDB1 PHLPP2 PI4K2B PIAS1
PIAS3 PICALM PICK1 PIF1 PIGU PIK3AP1 PIK3C2B PIKFYVE PIM2 PIMREG PITPNM3 PJA2 PKMYT1 PKN1 PKN2 PLCB2 PLCG1 PLCXD1 PLEK2 PLEKHA8 PLEKHG6 PLEKHH1 PLEKHH3 PLEKHM2 PLEKHO2
PLK1 PLLP PLS1 PLSCR1 PMF1-BGLAP PMP22 PMPCB PNPT1 POGLUT1 POLA1 POLA2 POLDIP2 POLGARF POLR1A POLR2A POLR2G POLR3A POLR3B POP5 PPARA PPCS PPFIA1 PPID PPIL2 PPL
PPP1R12A PPP1R12C PPP1R13B PPP1R21 PPP2R1B PPP2R5B PPP2R5D PPP3CB PPP4R4 PPP5C PPP6R1 PPP6R2 PPP6R3 PPT2 PQBP1 PRAME PRC1 PREB PRELID2 PRICKLE3 PRIM2 PRKAG1 PRKAR1B PRKCD PRKCI
PRKCZ PRKRA PRMT5 PRMT7 PRPF19 PRPF31 PRPF38A PRPF40A PRPF6 PRPSAP1 PRR11 PRR15L PRRC2A PRSS8 PSD4 PSEN2 PSENEN PSIP1 PSMA4 PSMB9 PSMC3 PSMC4 PSMD11 PSMD4 PSMD5
PSME4 PSMG1 PSRC1 PTCD3 PTGES2 PTK2 PTK2B PTPDC1 PTPN12 PTPN13 PTPN3 PTPRA PTPRG PTPRS PTTG1 PWP1 PWP2 PXMP4 PYCR3 R3HCC1 RAB24 RAB29 RAB2B RAB33B RAB36
RAB3GAP1 RAB5B RAB8A RABEP2 RABEPK RABGAP1 RABIF RACGAP1 RAD21 RAD50 RAD51 RAD51D RAD54B RAD54L RAD54L2 RAD9A RAI14 RALB RANBP10 RANGAP1 RAPGEF6 RAPGEFL1 RARG RASA3 RASAL1
RASEF RASGRP1 RASSF7 RAVER2 RBBP4 RBBP8 RBFA RBFOX2 RBL2 RBM10 RBM28 RBM45 RBMX RBPMS RCAN3 RCC2 RCCD1 RDH11 RDM1 RDX RELL1 RELT RER1 RFC2 RFC5
RFX1 RFX5 RFXANK RGPD1 RGS14 RGS3 RHBDF1 RHEBL1 RHOT1 RIC8A RIDA RIPOR1 RMC1 RMDN3 RMND5B RNASEL RNF10 RNF123 RNF138 RNF170 RNF20 RNF214 RNF220 RNF24 RNF31
RNF34 RNF40 RNF41 RNF5 RNGTT ROCK1 RPAP1 RPAP3 RPS6KA1 RPS6KA5 RPS6KB2 RPUSD3 RRBP1 RRM2 RRP12 RRP1B RRP7A RRP9 RSAD1 RTCB RTF1 RTKN RTN4IP1 RTTN RUBCN
RUFY1 RUVBL1 RUVBL2 SACM1L SAMD10 SAP130 SAP30 SART1 SBF2 SBNO1 SCAI SCAMP2 SCAMP5 SCFD1 SCYL1 SCYL2 SCYL3 SDHD SDR39U1 SDSL SEC13 SEC16A SEC23A SEC24B SEC24C
SEL1L SEMA4B SEMA4D SEMA4G SENP2 SEPTIN10 SEPTIN5 SEPTIN8 SERPINH1 SERTAD3 SESTD1 SETD6 SFMBT1 SFXN2 SFXN4 SGK3 SH2B1 SH2D2A SH3BP1 SH3BP2 SH3PXD2B SHF SHMT1 SHPRH SIGIRR
SIK3 SKIC8 SLC10A3 SLC11A2 SLC12A2 SLC16A13 SLC17A5 SLC1A1 SLC1A5 SLC25A11 SLC25A12 SLC25A2 SLC25A24 SLC25A4 SLC25A40 SLC25A43 SLC26A6 SLC27A2 SLC27A3 SLC27A4 SLC29A1 SLC29A2 SLC30A5 SLC35B1 SLC35H1
SLC37A1 SLC37A4 SLC39A1 SLC39A7 SLC41A1 SLC41A2 SLC4A1AP SLC4A2 SLC52A3 SLC5A6 SLC66A1 SLC68A1 SLC7A2 SLC8B1 SLC9A1 SLK SLPI SLTM SMAGP SMARCA4 SMARCA5 SMARCAL1 SMARCB1 SMARCC1 SMARCC2
SMARCD1 SMC1A SMC3 SMC4 SMC5 SMCHD1 SMG5 SMIM29 SMTN SMUG1 SMYD5 SNAP29 SNAPIN SNN SNRNP200 SNRNP40 SNX1 SNX13 SNX21 SNX25 SNX27 SNX4 SOAT1 SOAT2 SP100
SPAG5 SPAG9 SPAST SPATA2L SPC24 SPC25 SPG11 SPICE1 SPINDOC SPIRE2 SPOUT1 SPTAN1 SPTBN1 SPTLC2 SRC SRI SRP72 SRPK1 SRPK2 SRPRA SSBP2 SSBP3 SSRP1 STAG2 STAM2
STAT1 STAT2 STAT3 STAT5B STAT6 STBD1 STIP1 STK10 STK11IP STK24 STK38 STK39 STOML2 STOX1 STRADB STRBP STRIP1 STRN STRN4 STX12 STX17 STX18 STX4 STX5 STXBP1
STXBP3 STXBP5 SUDS3 SUGT1 SUN1 SUOX SUPT5H SUZ12 SVIL SWI5 SYAP1 SYNE4 SYNJ2 SYT17 SYVN1 TAB1 TAC4 TACC1 TACC3 TAF12 TAF1B TAF5 TAFAZZIN TANC2 TAOK1
TAOK2 TARBP1 TARBP2 TARS2 TATDN3 TAX1BP1 TBC1D13 TBC1D17 TBK1 TBL1X TBL2 TCAF1 TCAF2 TCEA1 TCEAL6 TCF19 TCOF1 TCP1 TDRD7 TEAD3 TECPR2 TEDC1 TEDC2 TELO2 TESK1
TFEB TFG TGFB1I1 TGFBR3 THAP7 THOC1 THOC2 THOC5 THYN1 TIMCC TIMM17B TIMM44 TIPE1 TJP1 TJP2 TLCD4 TLK1 TLN2 TM9SF4 TMC5 TMC6 TMCO4 TMCO6 TMEM125 TMEM126A
TMEM131 TMEM134 TMEM143 TMEM144 TMEM150A TMEM177 TMEM181 TMEM214 TMEM237 TMEM35B TMEM37 TMEM43 TMEM63A TMEM87B TMIE TMT1B TMTC4 TNFAIP8L2-SCNM1 TNFSF9 TNIK TNIP1 TNK1 TNKS2 TNPO1 TNPO3
TNS1 TOB2 TOE1 TOM1 TOMM40L TONSL TOP2A TOP2B TOR1B TP53BP2 TP73 TPCN2 TPM1 TPMT TPP2 TPR TPRG1L TPX2 TRAIP TRAK2 TRAM2 TRAPPC11 TRAPPC4 TRIM28 TRIM3
TRIM37 TRIM47 TRIM65 TRIOBP TRIP10 TRIP12 TRIP13 TRMT2A TROAP TRPC4AP TRPM7 TRRAP TSEN34 TSEN54 TSPAN15 TTC21B TTC27 TTC31 TTC8 TTF2 TTK TTLL12 TTLL7 TUBB4B TUBG1
TUBGCP4 TULP3 TUT7 TWF2 TXLNA U2AF2 UACA UBA3 UBA5 UBA6 UBAC1 UBASH3B UBE2D4 UBE2S UBE3C UBR2 UBR3 UBR5 UBTF UBXN1 UCHL3 UCK1 UCKL1 UFL1 UFSP2
UGDH UGP2 UHRF1 ULBP3 ULK1 UNC13D UPF1 UQCC2 UQCC5 USF1 USO1 USP11 USP13 USP14 USP22 USP28 USP32 USP33 USP34 USP54 USP7 UTP18 UTP20 VAC14 VCL
VCP VDAC2 VIPAS39 VMP1 VPS13A VPS13C VPS29 VPS33A VPS35 VPS39 VPS45 VPS4A VPS52 VRK1 VRK3 WASHC2A WASHC2C WASHC4 WASHC5 WDFY2 WDHD1 WDR11 WDR44 WDR46 WDR48
WDR5 WDR59 WDR62 WDR7 WDR70 WDR76 WDR77 WFS1 WLS XAB2 XKRX XPO1 XPO5 XPO7 XRCC1 XRCC5 XRN1 XRN2 YEATS2 YES1 YIF1A YLPM1 ZBTB42 ZBTB47 ZC3H14
ZC3H3 ZC3HC1 ZDHHC12 ZDHHC13 ZDHHC16 ZDHHC18 ZDHHC23 ZDHHC5 ZER1 ZFAND2B ZFP91 ZFPL1 ZFR ZFYVE16 ZFYVE19 ZFYVE26 ZFYVE27 ZGPAT ZMYM2 ZMYM3 ZMYND11 ZNF106 ZNF280C ZNF335 ZNF488
ZNF500 ZNF672 ZNF740 ZNF76 ZNF83 ZPR1 ZWILCH

Set: GSE202744 1 V 3 TOYOCAMYCIN HUMAN
Study: GSE202744
